Gene set: CPC012 VCAP 24H-BRD-K41924482-10.0
Species: Homo sapiens
Database: Enrichr library LINCS L1000 Chem Pert
Set type: genes differentially expressed after treatment with a drug or compound
Resource: https://clue.io/

Up-regulated or higher (16):
- AAK1 (AP2 associated kinase 1)
- ANGPT2 (angiopoietin 2)
- ATN1 (atrophin 1)
- BAIAP3 (BAI1 associated protein 3)
- CD4 (CD4 molecule)
- CRYGB (crystallin gamma B)
- DNAH3 (dynein axonemal heavy chain 3)
- DNTTIP2 (deoxynucleotidyltransferase terminal interacting protein 2)
- DPF2 (double PHD fingers 2)
- FCER1G (Fc epsilon receptor Ig)
- GYG2 (glycogenin 2)
- GYS1 (glycogen synthase 1)
- HRH3 (histamine receptor H3)
- MTMR7 (myotubularin related protein 7)
- PKP3 (plakophilin 3)
- PLS1 (plastin 1)

Down-regulated or lower (26):
RPL18, CMAS, OXA1L, HLA-DRA, CASP1, RFPL2, ENPP1, NOX4, PPAN, ACTL7A, RREB1, SOX11, SLC3A2, PKLR, SLC29A1, PLSCR2, RPA1, ACTG1, PLXNA1, NQO2, TMEM230, BTD, CDC14B, RFX1, RIMS2,
CALU
